# GFI1B OE MOUSE GSE33709 CREEDSID GENE 452 UP

Organism: Mus musculus (genes given as human orthologs)
Source: ChEA3 benchmark signatures
Content: genes that go up after a single transcription factor is knocked out, knocked down or overexpressed (GEO study)

Genes (261):
UBE2L6, TNFRSF13C, MALAT1, PDLIM2, TCF7, SYT11, LAT2, MFSD11, DCLRE1A, MAGED1, SOAT1, ADAP1, CYBB, PRDM1, HTRA2, INF2, INSIG1, SSC5D, GPR137B, NFAT5, CEACAM1, SYNE3, SEMA4A, BHLHE40, LGALS3BP,
TBX19, ADCY7, CMC2, MC1R, TUBB3, SLC44A1, PTGS1, PPP1R16B, SLC33A1, GPT2, FHL3, SNAP29, TPH1, PIP5K1C, PCYT1A, CXCR5, INPP1, LSS, ARFGAP3, HMOX1, SEMA7A, ADSS1, ZAP70, IRF2BP2, ACSS2,
ZCCHC18, FBXL20, SYNDIG1L, PCYT1B, TPCN1, FADS1, TNFAIP3, SLC14A1, DYRK4, BCL11A, TMEM63A, LCK, ECH1, PRXL2C, HES1, LRRN3, TAC4, TREM1, ISG20, SELENOM, IKZF3, CALHM2, SEMA3G, RTL5, ARRDC2,
GRB10, STON1, PLXND1, SUOX, FUCA2, SLC48A1, POGLUT2, PPP1R9B, ALG14, SLC17A9, THEMIS2, CASP6, GRK5, FADS2, LACTB, LCP2, B3GALT5, GOLM1, ENG, HIP1R, CSRNP1, ACOX1, TGM1, SLC45A4, PITPNC1,
IL1R2, SLC44A4, ACOX3, GNA15, CISH, MINDY1, CDC25B, HEPACAM2, SLC52A3, SLC29A3, SPN, MMP13, DDC, LDLRAP1, RILPL1, PGF, BHLHA15, NMRK1, RASSF2, NT5DC2, P2RX1, IFITM3, ZCWPW1, FDFT1, UNC119,
SLC66A1, RGS14, STX2, ZCCHC24, ZRANB3, KMO, PRKCD, LY6D, TLCD1, GAS2, ST7L, SLC25A20, AICDA, DTX2, PADI2, SLCO4A1, PON3, PRKCH, IL2RA, IFI30, HNF1B, GLMP, IL5RA, SCN2B, ID2,
LITAF, SLC6A9, ATP6V0A1, TLR9, ACOT13, RALGPS2, DDIT4, ABCB6, CNP, TMEM147, RASSF4, KDELR3, ATP2A3, CYTH4, CTSD, SP140, SLA, IRF8, GRB7, MFSD12, NOXRED1, PTPN6, PTPN22, IFIH1, ALOX5AP,
RAPGEFL1, ORAI2, TPD52, CNR2, CD79B, TIFAB, MVD, TMEM63B, PLXNA1, HK1, SEMA6D, PLPP5, VAMP8, QSOX1, IQSEC1, RHBDF2, SMPD1, CAMKK1, AGPAT2, RAB37, PPP2R5B, SEC24D, GDPD1, RNY1, NRARP,
ARMCX2, RILPL2, SLC15A3, SLPI, PTGIR, TMEM120B, SH3BP1, LIMK1, RELT, UNC93B1, LMO2, HID1, TTLL1, FGD2, NLRP10, VAT1L, NCF1, TWF2, PRRG4, JAK2, PIP5K1B, LAX1, TRIB3, XBP1, SFXN4,
GABARAPL1, RAB27A, POLD4, CD300LF, SERPINB9, VCL, PLA2G2F, CD55, SPIB, NIPAL3, RB1, NFKBIE, ATG9A, ARHGEF12, SMIM3, GLIPR2, DNAJB4, ST14, XDH, CFP, TMEM86A, CST7, ELL2, GMPPB, DHX58,
GRN, LSP1, JUND, GADD45B, MYO7A, PMVK, DOK1, ELOVL7, NCF4, VEGFA, ANGPTL4
